Organism: Homo sapiens
Source: Harmonizome dataset Tahoe Therapeutics Tahoe 100M Perturbation Atlas
Set type: drug perturbation
Association: gene-drug perturbation associations by differential expression of gene following drug perturbation
Measurement: gene expression by RNA-seq

Increased expression (100):
- MYCN (MYCN proto-oncogene, bHLH transcription factor)
- PLPP1 (phospholipid phosphatase 1)
- HSP90AA1 (heat shock protein 90 alpha family class A member 1)
- TLE4 (TLE family member 4, transcriptional corepressor)
- LGR5 (leucine rich repeat containing G protein-coupled receptor 5)
- KLHL13 (kelch like family member 13)
- BCAS3 (BCAS3 microtubule associated cell migration factor)
- EEF2 (eukaryotic translation elongation factor 2)
- FMN1 (formin 1)
- STAT3 (signal transducer and activator of transcription 3)
- HSP90AB1 (heat shock protein 90 alpha family class B member 1)
- TPST1 (tyrosylprotein sulfotransferase 1)
- EIF1 (eukaryotic translation initiation factor 1)
- RIGI (RNA sensor RIG-I)
- HSPA8 (heat shock protein family A (Hsp70) member 8)
- HIVEP2 (HIVEP zinc finger 2)
- ZSWIM6 (zinc finger SWIM-type containing 6)
- GLCCI1 (glucocorticoid induced 1)
- B2M (beta-2-microglobulin)
- RPLP1 (ribosomal protein lateral stalk subunit P1)
- SIK2 (salt inducible kinase 2)
- STAT1 (signal transducer and activator of transcription 1)
- LSAMP (limbic system associated membrane protein)
- SP100 (SP100 nuclear body protein)
- ANTXR1 (ANTXR cell adhesion molecule 1)
- ADGRL2 (adhesion G protein-coupled receptor L2)
- RPS12 (ribosomal protein S12)
- FTH1 (ferritin heavy chain 1)
- DNAH14 (dynein axonemal heavy chain 14)
- ZC3HAV1 (zinc finger CCCH-type containing, antiviral 1)
- RPS6 (ribosomal protein S6)
- BAZ1A (bromodomain adjacent to zinc finger domain 1A)
- CTNNB1 (catenin beta 1)
- VPS13B (vacuolar protein sorting 13 homolog B)
- RNF213 (ring finger protein 213)
- ADAMTS9 (ADAM metallopeptidase with thrombospondin type 1 motif 9)
- FN1 (fibronectin 1)
- PHF3 (PHD finger protein 3)
- NFAT5 (nuclear factor of activated T cells 5)
- PDE3A (phosphodiesterase 3A)
- RASSF8 (Ras association domain family member 8)
- IFI44L (interferon induced protein 44 like)
- COL3A1 (collagen type III alpha 1 chain)
- DYNC1H1 (dynein cytoplasmic 1 heavy chain 1)
- RPL35A (ribosomal protein L35a)
- RPS2 (ribosomal protein S2)
- DNMBP (dynamin binding protein)
- KIF5B (kinesin family member 5B)
- BRAF (B-Raf proto-oncogene, serine/threonine kinase)
- MX1 (MX dynamin like GTPase 1)
- RPS23 (ribosomal protein S23)
- NR4A3 (nuclear receptor subfamily 4 group A member 3)
- RPL37 (ribosomal protein L37)
- ZFC3H1 (zinc finger C3H1-type containing)
- PARP14 (poly(ADP-ribose) polymerase family member 14)
- TNFRSF19 (TNF receptor superfamily member 19)
- SENP6 (SUMO specific peptidase 6)
- TPT1 (tumor protein, translationally-controlled 1)
- OGA (O-GlcNAcase)
- VIM (vimentin)
- TRA2A (transformer 2 alpha homolog)
- MX2 (MX dynamin like GTPase 2)
- TRIM56 (tripartite motif containing 56)
- HNRNPD (heterogeneous nuclear ribonucleoprotein D)
- RPL7 (ribosomal protein L7)
- NIPBL (NIPBL cohesin loading factor)
- RPL27 (ribosomal protein L27)
- CTSB (cathepsin B)
- NKTR (natural killer cell triggering receptor)
- TNRC6B (trinucleotide repeat containing adaptor 6B)
- DNAJC5 (DnaJ heat shock protein family (Hsp40) member C5)
- NFIB (nuclear factor I B)
- SIK3 (SIK family kinase 3)
- PCBP3 (poly(rC) binding protein 3)
- TENM4 (teneurin transmembrane protein 4)
- PHIP (PHIP subunit of CUL4-Ring ligase complex)
- CENPF (centromere protein F)
- YBX1 (Y-box binding protein 1)
- RGS4 (regulator of G protein signaling 4)
- ADAR (adenosine deaminase RNA specific)
- RPS27 (ribosomal protein S27)
- TPM4 (tropomyosin 4)
- BPTF (bromodomain PHD finger transcription factor)
- RPL26 (ribosomal protein L26)
- PLSCR1 (phospholipid scramblase 1)
- SFTPA2 (surfactant protein A2)
- ITGA1 (integrin subunit alpha 1)
- ABL1 (ABL proto-oncogene 1, non-receptor tyrosine kinase)
- ADAMTS1 (ADAM metallopeptidase with thrombospondin type 1 motif 1)
- TANC1 (tetratricopeptide repeat, ankyrin repeat and coiled-coil containing 1)
- KPNA2 (karyopherin subunit alpha 2)
- RPL37A (ribosomal protein L37a)
- CALD1 (caldesmon 1)
- GNG2 (G protein subunit gamma 2)
- MAP3K1 (mitogen-activated protein kinase kinase kinase 1)
- MAGI2 (membrane associated guanylate kinase, WW and PDZ domain containing 2)
- NRP1 (neuropilin 1)
- FAM107B (family with sequence similarity 107 member B)
- ACTN1 (actinin alpha 1)
- EIF3A (eukaryotic translation initiation factor 3 subunit A)

Decreased expression (100):
- NRG1 (neuregulin 1)
- DDX1 (DEAD-box helicase 1)
- LINGO2 (leucine rich repeat and Ig domain containing 2)
- LIMCH1 (LIM and calponin homology domains 1)
- SYT1 (synaptotagmin 1)
- CEMIP (cell migration inducing hyaluronidase 1)
- GAPDH (glyceraldehyde-3-phosphate dehydrogenase)
- DPH6 (diphthamine biosynthesis 6)
- IGF2 (insulin like growth factor 2)
- PRKCA (protein kinase C alpha)
- MAP1B (microtubule associated protein 1B)
- MAML2 (mastermind like transcriptional coactivator 2)
- NALF1 (NALCN channel auxiliary factor 1)
- DSCAM (DS cell adhesion molecule)
- B3GALT1 (beta-1,3-galactosyltransferase 1)
- KCNQ5 (potassium voltage-gated channel subfamily Q member 5)
- RBMS3 (RNA binding motif single stranded interacting protein 3)
- GULP1 (GULP PTB domain containing engulfment adaptor 1)
- PTPRM (protein tyrosine phosphatase receptor type M)
- CAMK1D (calcium/calmodulin dependent protein kinase ID)
- PLCB1 (phospholipase C beta 1)
- IARS1 (isoleucyl-tRNA synthetase 1)
- UBE2E2 (ubiquitin conjugating enzyme E2 E2)
- NDRG1 (N-myc downstream regulated 1)
- PHLDA1 (pleckstrin homology like domain family A member 1)
- SPAG9 (sperm associated antigen 9)
- DTNA (dystrobrevin alpha)
- TRIO (trio Rho guanine nucleotide exchange factor)
- LRFN5 (leucine rich repeat and fibronectin type III domain containing 5)
- USP34 (ubiquitin specific peptidase 34)
- P4HB (prolyl 4-hydroxylase subunit beta)
- MACF1 (microtubule actin crosslinking factor 1)
- HNRNPC (heterogeneous nuclear ribonucleoprotein C)
- PKM (pyruvate kinase M1/2)
- EXOC4 (exocyst complex component 4)
- MAP3K5 (mitogen-activated protein kinase kinase kinase 5)
- ANKRD17 (ankyrin repeat domain 17)
- LPIN1 (lipin 1)
- MBD5 (methyl-CpG binding domain protein 5)
- MDGA2 (MAM domain containing glycosylphosphatidylinositol anchor 2)
- HELZ (helicase with zinc finger)
- COL4A5 (collagen type IV alpha 5 chain)
- TANC2 (tetratricopeptide repeat, ankyrin repeat and coiled-coil containing 2)
- ARHGEF12 (Rho guanine nucleotide exchange factor 12)
- NF1 (neurofibromin 1)
- GRB2 (growth factor receptor bound protein 2)
- DLC1 (DLC1 Rho GTPase activating protein)
- ZNF804A (zinc finger protein 804A)
- FNDC3B (fibronectin type III domain containing 3B)
- NCAM2 (neural cell adhesion molecule 2)
- MTHFD1L (methylenetetrahydrofolate dehydrogenase (NADP+ dependent) 1 like)
- PAFAH1B1 (platelet activating factor acetylhydrolase 1b regulatory subunit 1)
- SCN9A (sodium voltage-gated channel alpha subunit 9)
- RBM25 (RNA binding motif protein 25)
- THSD4 (thrombospondin type 1 domain containing 4)
- IL1RAPL1 (interleukin 1 receptor accessory protein like 1)
- AKAP13 (A-kinase anchoring protein 13)
- DLG1 (discs large MAGUK scaffold protein 1)
- LRRC7 (leucine rich repeat containing 7)
- NPAS3 (neuronal PAS domain protein 3)
- TEAD1 (TEA domain transcription factor 1)
- TRPS1 (transcriptional repressor GATA binding 1)
- GOLGA4 (golgin A4)
- WAC (WW domain containing adaptor with coiled-coil)
- STXBP5 (syntaxin binding protein 5)
- HMBOX1 (homeobox containing 1)
- SEC16A (SEC16 homolog A, endoplasmic reticulum export factor)
- PRKDC (protein kinase, DNA-activated, catalytic subunit)
- PTK2 (protein tyrosine kinase 2)
- TRAM1 (translocation associated membrane protein 1)
- EGFR (epidermal growth factor receptor)
- BICD1 (BICD cargo adaptor 1)
- HMGA1 (high mobility group AT-hook 1)
- BCAT1 (branched chain amino acid transaminase 1)
- CDH13 (cadherin 13)
- MLLT10 (MLLT10 histone lysine methyltransferase DOT1L cofactor)
- SETD5 (SET domain containing 5)
- ARID1B (AT-rich interaction domain 1B)
- CADM1 (cell adhesion molecule 1)
- RPTOR (regulatory associated protein of MTOR complex 1)
- QKI (QKI, KH domain containing RNA binding)
- KCNMA1 (potassium calcium-activated channel subfamily M alpha 1)
- GBE1 (1,4-alpha-glucan branching enzyme 1)
- BIRC6 (baculoviral IAP repeat containing 6)
- PTPN13 (protein tyrosine phosphatase non-receptor type 13)
- GATAD2A (GATA zinc finger domain containing 2A)
- ASCC3 (activating signal cointegrator 1 complex subunit 3)
- DACH2 (dachshund family transcription factor 2)
- TRIB2 (tribbles pseudokinase 2)
- ZNF292 (zinc finger protein 292)
- GDF15 (growth differentiation factor 15)
- SEMA3C (semaphorin 3C)
- RIC1 (RIC1 partner of RAB6A GEF complex)
- BMPR2 (bone morphogenetic protein receptor type 2)
- GARS1 (glycyl-tRNA synthetase 1)
- NETO1 (neuropilin and tolloid like 1)
- COL4A6 (collagen type IV alpha 6 chain)
- SEC31A (SEC31 homolog A, COPII component)
- RTN4 (reticulon 4)
- EFNA5 (ephrin A5)

Gene list: Fluvoxamine (maleate)_CHP-212
Fluvoxamine (maleate) perturbation in CHP-212 cell line (Tahoe Therapeutics)
